CSF1R.FGFR1.FGFR3.FLT1.FLT4.ITK.KDR.KIT.PDGFRA.PDGFRB CPC014 A375 6H:BRD-K74514084-003-01-9:10
Homo sapiens, KEA3, L1000FWD kinase drug targets library

Content: genes that change under drugs that target the kinase (L1000)

Genes (449):
AARS1, ABCA6, ABCC4, ABL1, ACOT13, ACP3, ACSM3, ADGRA3, AEBP1, AHR, AKR1C3, AKT1, ALDH2, AMMECR1, ANXA6, AP2B1, APBB2, APH1A, AREG, ARHGAP6, ARHGEF2, ARPP19, ASNS, ASS1, ATF3,
ATF4, ATF6, ATP1B3, ATP2B1, AXL, BASP1, BMP2, BMP4, BMP7, BOLA1, BPTF, BTF3, C5AR1, CADM1, CALM1, CAST, CAV1, CAV2, CAVIN2, CCDC81, CCL5, CCN1, CCN2, CCNA1, CCND1,
CCND2, CCP110, CCPG1, CD14, CD163, CD2, CD300A, CD36, CD9, CDC42, CDH1, CFB, CFH, CHAC1, CHCHD7, CHIC2, CHN2, CHPT1, CILP, CITED2, CKB, CLEC2B, CLIC3, CLIC4, CLIC5,
CLMN, COL18A1, COL4A1, COL4A5, COMMD3, COPS7A, CPE, CRABP2, CRH, CRISP3, CSF2RB, CSGALNACT1, CSNK1A1, CSRP2, CSTA, CTSE, CTSW, CXCL1, CXCL12, CYLD, DBT, DDIT3, DDIT4, DDX17, DDX3Y,
DICER1, DIRAS3, DKK1, DLD, DLK1, DMD, DNAJB6, DNAJC12, DNASE2, DOCK9, DPYSL2, DST, EFCAB11, EFEMP1, EFHD2, EFS, EHF, EIF2S2, EIF4G1, EMG1, EMP3, ENAH, ENC1, ENDOD1, ENPP1,
ENPP2, EPN2, EPRS1, ERAP2, ESR1, ETV1, EYA1, F2RL1, FAIM, FAM111A, FAM3C, FBLN1, FHL1, FHOD3, FILIP1L, FIS1, FLNA, FLOT1, FOLR1, FOXO1, FPR1, FRZB, GAD1, GAL, GALNT12,
GALNT3, GALNT6, GARS1, GATA3, GATA6, GEM, GHITM, GLUL, GMFB, GOLM1, GOLPH3L, GOT1, GPI, GPRASP1, GRB10, GRB14, GRN, GZMA, H1-0, HAX1, HBE1, HHEX, HIRA, HK2, HLTF,
HMGCS1, HMOX1, HOXC10, HPGD, HS2ST1, HSD11B1, HSD17B2, HSD17B8, HSPA13, HSPB8, HSPG2, HYAL1, IARS1, IFI16, IGF1, IGF2BP3, IGFBP2, IGFBP5, IGFBP7, IGHM, IKZF1, IL1RN, INHBB, INSIG1, IRAG2,
ISG15, ISG20, ITGB3, JAG1, JMJD6, KDELR2, KDM5A, KDM5D, KIF5C, KRT14, KRT17, KRT19, KRT23, KRT5, KRT6B, LAPTM4B, LBP, LEF1, LGALS3BP, LGR5, LIPG, LITAF, LPAR1, LPIN2, LRIG1,
LSM5, LYZ, MACF1, MAGEA12, MAGEA3, MAGEA6, MAN2B2, MAP7, MARS1, MBOAT7, MCF2L, MECOM, MEF2C, MERTK, MICAL1, MLXIP, MMP19, MMP9, MPP1, MPPED2, MRPL40, MRPL57, MRPS16, MRPS18B, MSMO1,
MSX1, MT1E, MT1F, MT1H, MT1HL1, MT1X, MTHFD2, MYH11, NCALD, NCAM1, NDUFB5, NEAT1, NEB, NEFL, NELFE, NFATC3, NFE2, NFIB, NGRN, NIBAN1, NID1, NIT1, NPR3, NPTX2, NPY1R,
NR1H2, NRN1, NUCB1, NUCKS1, NUP98, NUPR1, OSBPL8, OSR2, P4HB, PALLD, PAM, PCDH7, PCK2, PCOLCE, PDCD4, PDE4B, PDGFRA, PDLIM5, PEG10, PELI2, PFDN6, PHGDH, PHLDA2, PIK3CD, PKIA,
PLA2G2A, PLAAT3, PLBD1, PLCB3, PLCXD1, PLK1, PLOD2, PLPP2, PLPPR4, PLTP, PMAIP1, PMM2, POLD4, PPP1R11, PRG2, PRKCI, PRKCZ, PROM1, PSAT1, PSMA6, PSMC2, PTEN, PTGDS, PTGER4, PTGS1,
PTP4A3, PYCR1, QPRT, RAB20, RAB2A, RAC1, RAPGEF5, RASGRP1, RETSAT, RFC5, RGS2, RHOB, RHOQ, RPL37A, RPS11, RRP7A, RRS1, RSL24D1, S100A12, S100A8, SAMD4A, SAP30, SARS1, SCGB2A1, SCPEP1,
SDC2, SDHC, SEL1L3, SELENOP, SELL, SEMA3C, SERPINA5, SERPINB1, SERPINB5, SERPINI1, SFRP1, SFRP4, SGCE, SH3TC1, SHMT2, SHROOM2, SIRT3, SKAP2, SLBP, SLC1A4, SLC2A4RG, SLC38A1, SLC7A11, SLC7A5, SLC7A7,
SLIT2, SMS, SP140L, SPINK5, SPINT2, SPOCK1, SQOR, SQSTM1, SRP72, SRPX, STAR, STAT1, STC2, STX1A, SULF1, SYNE1, TACSTD2, TAL1, TARS1, TBC1D16, TBC1D8, TBL1X, TCEA1, TCEAL9, TENT5A,
TFDP2, TGFB1, TGFBI, TGFBR2, TGFBR3, TGM2, THBS2, THSD7A, THY1, TIAM1, TIMM17B, TKTL1, TM4SF1, TMEM255A, TMSB15A, TMX4, TNFAIP6, TNFSF10, TNS1, TPBG, TRAC, TRD, TRIB3, TRIM28, TRIM29,
TSC22D3, TSPAN31, TSPAN7, TUBB2B, TUSC3, TWIST1, TXNIP, UPK1B, VCL, WARS1, WDR1, WDR45, WFDC2, WIF1, WLS, WNT5A, WSB2, XBP1, XIST, XK, XPOT, YWHAE, ZFP36, ZW10
